Set: HCV_human_CD4+ T-cells_GSE49954_microbe:25
Species: Homo sapiens
Database: Enrichr library Microbe Perturbations from GEO
Study: GSE49954
Set type: genes differentially expressed after infection
Resource: http://www.ncbi.nlm.nih.gov/geo/

Up-regulated or higher (304):
LACTB2, UTS2, SCP2D1, UTY, AOAH, ASAP2, LOC284837, PNP, BLNK, IFNGR2, SLPI, SESTD1, CMPK2, COQ5, IRF8, AQP9, LOC100505608, GTF2H2C, BASP1, HLA-DMB, OAS1, MARCO, USP32P2, APOBEC3A, IFIT3,
LACC1, LAIR2, MRPL53, CES1, CCDC144BP, SIGLEC1, HLA-DRB5, CLEC4A, MAPK8IP1, RGPD6, SNHG32, CD1C, SECTM1, FHIT, GLRX, CD1D, SMCO4, LOC100505956, LRRN3, MSRB1, SGK1, TLR5, ARPC1B, BCL2A1, ACSL1,
TMEM176B, IL13RA1, LOC283861, GNG10, HLA-DPA1, AIF1, HSD17B7P2, LRRK2, TMEM176A, MSH4, CARD16, GSTP1, RAB24, ADTRP, CA2, LOC100507039, RNASE2, MFSD1, NRG1, WARS1, ADM, MAP3K8, SLC15A3, SCO2, HBB,
CSTA, CLEC12A, IRAK2, FCGR1BP, CD93, PIK3AP1, IRF1, FCN1, CDO1, SAT1, PRG2, PSMB9, TREM1, TALDO1, MNDA, FOLR3, DUSP6, SYNGR1, PLA2G7, MAPK6, RPS26, ZC3H12C, LOC100129089, IFNA16, PSTPIP2,
FBP1, CFAP47, SNX10, SCRG1, E2F7, HK3, LOC100510692, CREG1, NPC2, SLC22A4, FXYD6, MPEG1, PF4, VSTM1, ERV3-2, MKKS, TUBB6, DYSF, EMC2, HLA-DRA, IFI6, NNT-AS1, JAML, ADA2, CLEC10A,
TSPAN13, HLA-DMA, CD33, ECHDC3, HDHD2, RGPD1, CASP1, ARHGEF10, HLA-DRB4, UBE2D1, NAIP, RIN2, HSPA6, PLAUR, NCF1, IGKC, EIF1AY, LOC101928280, LOC100506762, MARCKS, ZBTB43, GAPT, TYROBP, IFIT2, LOC100506130,
ASGR1, IGSF6, TNFSF10, HYMAI, THEMIS2, LOC100507009, IL6, LOC729506, RAB32, PTAFR, SERPINB2, HLA-DRB1, ZBED5-AS1, MT-CO3, NCF1C, BST1, EDA2R, LY86, TM7SF3, SLAMF8, TTTY15, IFI44L, CD302, ATP6V0B, HBA1,
QPCT, FNIP2, PTX3, RPPH1, ADGRE1, PNPLA8, CLIC4, FCGR2B, PELI1, LAP3, CD36, DMXL2, MYO15B, IMPA2, MIR155HG, GLT1D1, MCEMP1, FCER1G, CPVL, PSAP, DMRTB1, MITD1, M6PR, SULT1B1, FKBP9,
DDX3Y, PYCARD, TBC1D12, GBP1, CFAP20, IFNG, NDUFAF1, MFSD2A, LOC100507486, SHTN1, TDRD9, C1orf162, CYRIA, SLC7A7, TLR8, MGST2, OSR2, DSCR4, CTSS, ATP8B4, WLS, TLR2, PPIF, CFP, VCAN,
RASGEF1B, PLEK, LOC100510224, OR5P2, DRAM1, CLEC12B, ERAP2, ADAMDEC1, FGL2, STAT1, S100A8, CTSH, HCAR3, JCHAIN, CXCL10, CALHM6, CH25H, CXCL9, KCTD12, PMAIP1, S100A12, CSF2RB, LOC389831, EPB41L3, ASGR2,
PSME2, LOC100506713, MTMR11, EREG, SASH1, AHR, EAF1, TFEC, EVI2A, SERPING1, FCGR1CP, S100A9, SLC24A4, LOC100131316, NIPSNAP3A, FCGRT, AHRR, COXFA4L3, SLC46A2, CMTM2, GPX1, MCTP1, RBP7, PAX8-AS1, TCF4,
LINC01410, TXLNGY, HMGN2P46, TLR4, HLA-DQA1, RNASE6, NUP42, LY96, PLAGL1, RPS4Y1, SLC22A9, CYBRD1, GBP1P1, TNNT1, USP9Y, CACNA2D3, LINC00515, UBE2L6, CLEC4F, LINC00656, CCR1, HCK, ANKRD22, GCA, BLVRB,
NCF2, KDM5D, SLC31A2, ZNG1F

Down-regulated or lower (296):
TNF, ZFP69B, HEG1, SH2D2A, CAMK2N1, KIR2DS2, ST6GALNAC1, DUSP16, CLIC3, FBXO31, CERNA1, ZEB1, LOC285074, LOC100286921, KLRC1, PLEKHF1, DIPK1A, PTPN13, DAAM1, TUFT1, TSIX, DDB2, MAP7D2, LSR, SACK1D,
PAM, ACOT4, ZXDB, LINC01619, EXOC2, INTS6, SRSF6, XIST, MFHAS1, DUSP4, ZNF304, LRBA, ATG2A, AGPAT4, TMEM184B, KRT72, PSME4, TPPP, DHRS3, ZNF792, PUS7, CDKN1C, EFCAB7, TMCC3, LAMP3,
SLC35E2A, NUP155, GALNT10, SYTL2, TKTL1, STARD9, MYO6, LOC200772, TGFBR3, CXorf65, SERPINB6, LRRC37A4P, KIF21A, CREM, LOC100507273, SOCS2, ABTB3, TARP, CCSER2, FOCAD, KIF16B, ZNF827, NUMA1, UST, IFI27,
CYTH3, PIK3CA, KCNQ5, CCND2, PDE8A, C1orf174, TSHZ1, SLC14A1, FTO, PRO0471, LOC283588, OR2A9P, ZNF567, PRKX, MTFP1, SIMC1, SLC9A3-OT1, AVPI1, P2RY8, KTI12, TAF5, ERP27, CORO2A, KLRF1, AGO3,
FDXACB1, PRR5-ARHGAP8, LOC100287598, RNF139-DT, SYNM, CAMTA1, MAMLD1, CCT6B, BEST4, ZNF383, CDC7, MICAL1, TTC39C, GATA3, CCR6, TFIP11, TANC2, BORCS5, HYLS1, ZNF45, GTSF1, CRIP2, SPOCK2, HLF, CUTALP,
C6orf136, GSPT2, SAP30L-AS1, ABCB4, IL12RB2, BFSP1, LOC286087, PPP1R16B, RFX3, TSEN54, MIAT, SPATA20, TNFRSF4, LOC100132686, KIR3DL1, LOC100510495, AGAP1, ABCG1, INTS2, NELL2, IL1R2, SWINGN, NECTIN3, PYGM, RIC8A,
ZDHHC11, SCAPER, MPZL3, PIK3IP1-DT, DISC1, ACTRT3, RUNDC1, LOC100127972, ENC1, HEATR6, BAG3, KIF5C, LOC100132741, FADD, FRY, RSPH4A, AMIGO2, APOBEC3B, RRM1, CORO7, MTERF2, ZNF266, EOMES, GSTM3, RPS21,
EIF1AD, WDR86-AS1, SLX4IP, LOC728061, CFHR1, CERK, C21orf91, FKBP11, DDX19B, PERP, TNIK, PTPRN2, CFAP184, LOC220729, CD8A, ZHX2, ZNF256, AQP3, INPP5E, MAGED2, HSH2D, CCL3, ERMN, SOS1-IT1, ASF1A,
LOC100130360, CHKB-CPT1B, TOX2, PPP1R16A, SKAP1, TAFA1, LOC100507286, CHN1, CCDC167, ZBTB16, PHACTR2, IL18R1, LRFN3, AKR1C3, MYOM2, TRBV10-2, ATP8A1, QRFPR, TMEM117, WRN, NLRP2, HLA-DQB1, ZNF597, ZNF564, TRAPPC2,
ELOVL4, STK39, FBXL8, HLA-DRB3, LOC100507307, BLMH, PIK3C2B, EML4, SNX25, ZNF814, LOC403323, ORC1, CYP2R1, KIT, ABCB1, WNT7A, PDK4, TSPAN2, POMT1, DLG5, LOC100129103, PAPSS2, UTP25, FLJ38379, PAG1,
RASA3, CFH, ZNF764, HNRNPLL, ZNF883, ATG16L1, EVA1C, PANX1, DHX57, BLM, MAP3K4, IL18RAP, MCM6, EPHA4, PDIK1L, STAT4, ALDH8A1, BMAL1, UBASH3A, LINC00944, A2M-AS1, GPR146, CRIM1, RASSF6, KDSR,
INSIG2, LOC283357, NIBAN1, SEMA4C, NFXL1, IL20RB, MXRA7, ENO2, LTK, RIOX1, CRNKL1, LOC154761, RNF126, ZNF600, TNFRSF25, LOC100506922, SYNC, KLRC3, CD5, CDKN2C, TRRAP
